Organism: Homo sapiens
Source: Harmonizome dataset Tahoe Therapeutics Tahoe 100M Perturbation Atlas
Set type: drug perturbation
Association: gene-drug perturbation associations by differential expression of gene following drug perturbation
Measurement: gene expression by RNA-seq

Increased expression (100):
- NAMPT (nicotinamide phosphoribosyltransferase)
- HSPA5 (heat shock protein family A (Hsp70) member 5)
- TRIO (trio Rho guanine nucleotide exchange factor)
- ASPH (aspartate beta-hydroxylase)
- HNRNPU (heterogeneous nuclear ribonucleoprotein U)
- TM4SF1 (transmembrane 4 L six family member 1)
- CDH11 (cadherin 11)
- PTMA (prothymosin alpha)
- OGA (O-GlcNAcase)
- NPM1 (nucleophosmin 1)
- AGFG1 (ArfGAP with FG repeats 1)
- TPT1 (tumor protein, translationally-controlled 1)
- RASSF8 (Ras association domain family member 8)
- EPB41L3 (erythrocyte membrane protein band 4.1 like 3)
- KDM3A (lysine demethylase 3A)
- HSP90AB1 (heat shock protein 90 alpha family class B member 1)
- EFNA5 (ephrin A5)
- NAP1L1 (nucleosome assembly protein 1 like 1)
- GDA (guanine deaminase)
- PGK1 (phosphoglycerate kinase 1)
- RPL4 (ribosomal protein L4)
- NEK7 (NIMA related kinase 7)
- HNRNPA2B1 (heterogeneous nuclear ribonucleoprotein A2/B1)
- HIF1A (hypoxia inducible factor 1 subunit alpha)
- CYP1B1 (cytochrome P450 family 1 subfamily B member 1)
- SPAG9 (sperm associated antigen 9)
- ZEB2 (zinc finger E-box binding homeobox 2)
- PCBP3 (poly(rC) binding protein 3)
- TMSB4X (thymosin beta 4 X-linked)
- CANX (calnexin)
- ELL2 (elongation factor for RNA polymerase II 2)
- ATP13A3 (ATPase 13A3)
- TNIP1 (TNFAIP3 interacting protein 1)
- EIF3A (eukaryotic translation initiation factor 3 subunit A)
- RBM39 (RNA binding motif protein 39)
- MGAT5 (alpha-1,6-mannosylglycoprotein 6-beta-N-acetylglucosaminyltransferase)
- CRIM1 (cysteine rich transmembrane BMP regulator 1)
- FAM13A (family with sequence similarity 13 member A)
- TXNRD1 (thioredoxin reductase 1)
- TNPO1 (transportin 1)
- MARCHF6 (membrane associated ring-CH-type finger 6)
- PTGR1 (prostaglandin reductase 1)
- USP9X (ubiquitin specific peptidase 9 X-linked)
- YWHAE (tyrosine 3-monooxygenase/tryptophan 5-monooxygenase activation protein epsilon)
- DCBLD2 (discoidin, CUB and LCCL domain containing 2)
- ZFC3H1 (zinc finger C3H1-type containing)
- UBR5 (ubiquitin protein ligase E3 component n-recognin 5)
- AHNAK (AHNAK nucleoprotein)
- BRWD3 (bromodomain and WD repeat domain containing 3)
- COL5A2 (collagen type V alpha 2 chain)
- SERPINB2 (serpin family B member 2)
- SPTBN1 (spectrin beta, non-erythrocytic 1)
- SAMD4A (sterile alpha motif domain containing 4A)
- SLC25A36 (solute carrier family 25 member 36)
- SLC39A8 (solute carrier family 39 member 8)
- AOPEP (aminopeptidase O (putative))
- OSMR (oncostatin M receptor)
- NCKAP1 (NCK associated protein 1)
- AFG2A (AAA ATPase AFG2A)
- HSPA8 (heat shock protein family A (Hsp70) member 8)
- B4GALT5 (beta-1,4-galactosyltransferase 5)
- ITPRID2 (ITPR interacting domain containing 2)
- RNF145 (ring finger protein 145)
- NBAS (NBAS subunit of NRZ tethering complex)
- UBC (ubiquitin C)
- ESYT2 (extended synaptotagmin 2)
- CTSL (cathepsin L)
- LUC7L2 (LUC7 like 2, pre-mRNA splicing factor)
- MATR3 (matrin 3)
- APP (amyloid beta precursor protein)
- DDX3X (DEAD-box helicase 3 X-linked)
- PTPN12 (protein tyrosine phosphatase non-receptor type 12)
- RAI1 (retinoic acid induced 1)
- MXI1 (MAX interactor 1, dimerization protein)
- CXCL5 (C-X-C motif chemokine ligand 5)
- USP3 (ubiquitin specific peptidase 3)
- RPL14 (ribosomal protein L14)
- NGLY1 (N-glycanase 1)
- ENAH (ENAH actin regulator)
- UBAP2L (ubiquitin associated protein 2 like)
- RLIM (ring finger protein, LIM domain interacting)
- CALM2 (calmodulin 2)
- PRRC2C (proline rich coiled-coil 2C)
- TM9SF3 (transmembrane 9 superfamily member 3)
- BCAR3 (BCAR3 adaptor protein, NSP family member)
- BMERB1 (bMERB domain containing 1)
- ERRFI1 (ERBB receptor feedback inhibitor 1)
- SEPTIN10 (septin 10)
- ZMYND8 (zinc finger MYND-type containing 8)
- CUL4B (cullin 4B)
- SYNCRIP (synaptotagmin binding cytoplasmic RNA interacting protein)
- NIPBL (NIPBL cohesin loading factor)
- WAC (WW domain containing adaptor with coiled-coil)
- NRCAM (neuronal cell adhesion molecule)
- BZW1 (basic leucine zipper and W2 domains 1)
- SEMA3A (semaphorin 3A)
- WDR43 (WD repeat domain 43)
- MKI67 (marker of proliferation Ki-67)
- TPD52 (tumor protein D52)
- ABCC2 (ATP binding cassette subfamily C member 2)

Decreased expression (100):
- GAPDH (glyceraldehyde-3-phosphate dehydrogenase)
- PDE4D (phosphodiesterase 4D)
- CD55 (CD55 molecule (Cromer blood group))
- FN1 (fibronectin 1)
- VCL (vinculin)
- RPS6 (ribosomal protein S6)
- COL8A1 (collagen type VIII alpha 1 chain)
- DST (dystonin)
- PITPNC1 (phosphatidylinositol transfer protein cytoplasmic 1)
- MT2A (metallothionein 2A)
- RPL35A (ribosomal protein L35a)
- TMSB10 (thymosin beta 10)
- PM20D1 (peptidase M20 domain containing 1)
- ACTG1 (actin gamma 1)
- PDE3A (phosphodiesterase 3A)
- PRKN (parkin RBR E3 ubiquitin protein ligase)
- FTL (ferritin light chain)
- DPP10 (dipeptidyl peptidase like 10)
- P4HB (prolyl 4-hydroxylase subunit beta)
- PHLDA1 (pleckstrin homology like domain family A member 1)
- IGFBP3 (insulin like growth factor binding protein 3)
- SMOC1 (SPARC related modular calcium binding 1)
- FTH1 (ferritin heavy chain 1)
- POTEF (POTE ankyrin domain family member F)
- P3H2 (prolyl 3-hydroxylase 2)
- RPS19 (ribosomal protein S19)
- HSP90AA1 (heat shock protein 90 alpha family class A member 1)
- ZSWIM6 (zinc finger SWIM-type containing 6)
- ATP1B3 (ATPase Na+/K+ transporting subunit beta 3)
- RPLP1 (ribosomal protein lateral stalk subunit P1)
- IMMP2L (inner mitochondrial membrane peptidase subunit 2)
- PDE10A (phosphodiesterase 10A)
- PTPRM (protein tyrosine phosphatase receptor type M)
- AUTS2 (activator of transcription and developmental regulator AUTS2)
- VIM (vimentin)
- LSAMP (limbic system associated membrane protein)
- NALF1 (NALCN channel auxiliary factor 1)
- EGR1 (early growth response 1)
- LOC112694756 (uncharaterized LOC112694756)
- BASP1 (brain abundant membrane attached signal protein 1)
- NT5C2 (5'-nucleotidase, cytosolic II)
- PLEKHA5 (pleckstrin homology domain containing A5)
- PABPC1 (poly(A) binding protein cytoplasmic 1)
- NDRG1 (N-myc downstream regulated 1)
- MAML3 (mastermind like transcriptional coactivator 3)
- RPS23 (ribosomal protein S23)
- AGAP1 (ArfGAP with GTPase domain, ankyrin repeat and PH domain 1)
- INTS6 (integrator complex subunit 6)
- GPRC5A (G protein-coupled receptor class C group 5 member A)
- PKM (pyruvate kinase M1/2)
- HERC4 (HECT and RLD domain containing E3 ubiquitin protein ligase 4)
- PLCB1 (phospholipase C beta 1)
- ABL2 (ABL proto-oncogene 2, non-receptor tyrosine kinase)
- LAMA5 (laminin subunit alpha 5)
- SMAD2 (SMAD family member 2)
- RAD51B (RAD51 paralog B)
- SRGAP1 (SLIT-ROBO Rho GTPase activating protein 1)
- RPL31 (ribosomal protein L31)
- EEF2 (eukaryotic translation elongation factor 2)
- SLC2A3 (solute carrier family 2 member 3)
- PFN1 (profilin 1)
- SLC2A13 (solute carrier family 2 member 13)
- HSPD1 (heat shock protein family D (Hsp60) member 1)
- ADGRD1 (adhesion G protein-coupled receptor D1)
- RPL19 (ribosomal protein L19)
- PDIA3 (protein disulfide isomerase family A member 3)
- CITED2 (Cbp/p300 interacting transactivator with ED-rich tail 2)
- SLC38A2 (solute carrier family 38 member 2)
- PSD3 (pleckstrin and Sec7 domain containing 3)
- NR4A2 (nuclear receptor subfamily 4 group A member 2)
- CADM2 (cell adhesion molecule 2)
- NCOR2 (nuclear receptor corepressor 2)
- ARIH1 (ariadne RBR E3 ubiquitin protein ligase 1)
- MARCHF1 (membrane associated ring-CH-type finger 1)
- RPS13 (ribosomal protein S13)
- PCBP2 (poly(rC) binding protein 2)
- CTIF (cap binding complex dependent translation initiation factor)
- SDK1 (sidekick cell adhesion molecule 1)
- RAB7A (RAB7A, member RAS oncogene family)
- RPL36 (ribosomal protein L36)
- RPLP0 (ribosomal protein lateral stalk subunit P0)
- RPL12 (ribosomal protein L12)
- ENO1 (enolase 1)
- RPS27 (ribosomal protein S27)
- MAP7 (microtubule associated protein 7)
- KRT19 (keratin 19)
- CUX1 (cut like homeobox 1)
- XYLT1 (xylosyltransferase 1)
- EPHA4 (EPH receptor A4)
- RPS12 (ribosomal protein S12)
- TOB1 (transducer of ERBB2, 1)
- AGTPBP1 (ATP/GTP binding carboxypeptidase 1)
- PCDH15 (protocadherin related 15)
- DOCK5 (dedicator of cytokinesis 5)
- BSG (basigin (Ok blood group))
- RPS14 (ribosomal protein S14)
- EIF1 (eukaryotic translation initiation factor 1)
- FNDC3A (fibronectin type III domain containing 3A)
- CALM1 (calmodulin 1)
- RPL9 (ribosomal protein L9)

Gene list: Rimonabant (Hydrochloride)_NCI-H460
Rimonabant (Hydrochloride) perturbation in NCI-H460 cell line (Tahoe Therapeutics)
